Silenced gene: SLC7A3
Species: Homo sapiens
Database: CM4AI KOLF21J CRISPRi Gene Perturbation Atlas, Harmonizome

Up-regulated genes (193):
ABCA6, ABCD4, ABHD15, ACVR1C, ACYP1, ADGRG6, AGAP2, ANKK1, ANKRD53, ANO5, AQP3, ARL6, ARPC4, ARRDC4, AVP, BMP8B, BMX, BPIFA2, BSND, BTBD16, C10orf105, C1GALT1C1L, C1QTNF2, C8G, CALM3,
CASQ2, CCDC9B, CCL5, CCR6, CD14, CELA3A, CEMIP, CFAP45, CFAP74, CHADL, CHI3L2, CIMAP1B, CKM, CLCNKB, CLDN5, CLEC4D, CLPTM1, CNDP1, COX7B2, COXFA4L2, CPB1, CRYBB2, CRYGN, CTNNA2, CYP2C8,
CYP4F22, DBX2, DDX20, DEFB131B, DNM1, DQX1, DUSP26, EBI3, EIF2B1, ELOA2, ELOVL3, ESRP1, FAM209A, FGF11, FHIP2A, FIBIN, FOXL1, GCGR, GCSAM, GEMIN6, GNAT3, GOLGA2, GPR85, GRAP2, GUCY1A1,
H2AC4, H2BC3, HADHB, HAO2, HES7, HIKESHI, HK3, HOPX, HPGDS, HTR2A, IDE, IFITM10, INSR, ITGAX, KCNA7, KCNE1, KCNE4, KLHL10, LAPTM5, LEKR1, LEMD3, LGR5, LIPH, LOC102724877, LOC124905976,
LOX, LRRC46, LRTM3, MAT2A, MBLAC1, MEIG1, MEIOB, MICAL2, MMP13, MSX2, MUL1, MYO1G, MYOCOS, NAA11, NECTIN3, NHLRC1, NIM1K, NLRC3, NPY2R, NRF1, NRROS, NYAP2, OLFM3, OLFM4, OPALIN,
OR2AG1, OR2D2, OR51I2, OSTM1, P2RY6, PATE2, PCDHGB5, POU4F1, PPBP, PPY, PRAP1, PRG2, PRKD2, PRR35, PRSS55, PSMA2, PTPRC, PTPRZ1, PVRIG, RAX, RBMXL3, RHAG, RNASE11, RNASE6, ROM1,
RPS9, RSAD2, RSPH10B, RUFY3, S100A3, SAMD9, SCARA5, SCEL, SCNN1G, SERPINA10, SH3BP1, SLC28A2, SLC36A2, SMARCC1, SNX14, SORBS1, SPAG9, SPATA25, SPDYC, SPDYE10, SRD5A2, SRL, STRN, TBC1D23, TEX48,
TMPRSS11F, TNFRSF18, TPTE, TTC34, UACA, UAP1, VSTM1, VXN, WFDC1, WFDC11, YIPF7, ZC3H12D, ZFAND4, ZFYVE9, ZNF436, ZNF529, ZNF649, ZNF681
